Organism: Homo sapiens
Source: Harmonizome dataset LINCS L1000 CMAP Signatures of Differentially Expressed Genes for Small Molecules
Set type: small molecule perturbation
Association: gene-small molecule associations by differential expression of gene following small molecule perturbation
Measurement: gene expression by L1000 assay

Increased expression (71):
CITED2, LBH, PAPSS2, CELF2, SPINK1, VTCN1, DDX3Y, TDO2, ST6GALNAC5, APOD, INPP4B, ICAM1, SVIL, HPGD, HSD17B6, CXCL9, ENOPH1, TARP, PLAC8, MEF2C, FZD7, TPD52, TNC, IGKV1-5, MEIS1,
CKLF, AMIGO2, TFPI2, TRAM1, PTPN13, TBC1D9, RND3, 1060P11.3, DCN, MDFIC, TCIM, JCHAIN, FKBP11, CXCL10, IGKV4-1, CLIC5, AFF1, ST3GAL5, GAS1, PDCD4, LXN, ZNF532, FLRT2, P2RY14, CTSZ,
C6orf62, MFAP4, TPD52L1, CASK, NPY1R, CXCL11, DHRS2, PTP4A1, CCND2, EDEM1, SLC39A6, ECD, DNAJB9, CNN3, ADH1B, PRKAR2B, UBE2A, UBE3B, FABP4, SRPX, KRT23

Decreased expression (69):
NEBL, UCHL1, FOXG1, CERS6, MFAP5, ENC1, ASRGL1, SLC16A3, FGFR3, BEX1, SF3A2, HMGA1, G6PD, CSTA, PKM, SPARC, EPHX1, FHL1, OXA1L, CLPTM1, SDC2, NDRG1, COL9A3, PI3, TRIM28,
SOX9, MUC5B, KCNMA1, OPHN1, LYZ, EEF1D, PFKL, IDH2, ENO1, COL18A1, GSTP1, PRKCSH, COXFA4L2, PNKP, LTF, DIPK1A, BSG, GPI, AKR7A2, TCN1, PLEC, BIN1, CA12, SMARCD2, POLR2E,
STXBP2, HPCAL1, PTX3, PDLIM1, ATF5, KDM4B, ZFP36L2, MUC5AC, MYRF, AKR7A3, KLK11, HSPB1, SORL1, CXCL8, CREB3L1, FOSL1, RPL37A, ALDH1A2, F5

Gene set: BRD-K84924563_6-diazo-5-oxo-l-norleucine_DV90_6.0_h_40.0_um
